CRCGN011_HEPG2_24H:D11
Homo sapiens, Harmonizome dataset Carcinogenome Chemical Perturbation Carcinogenicity Signatures

n-vinylpyrrolidone-2 2.48 um perturbation at 24 h in HEPG2 (Carcinogenome)

Set type: small molecule perturbation
Association: gene-small molecule perturbation associations by differential expression of gene following small molecule perturbation
Measurement: gene expression by L1000 assay

Increased expression (1000):
HERC6, RELB, IL1B, MAMLD1, SYNE2, UBQLN2, AMDHD2, PLS1, STAP2, INTS3, OXCT1, PNKP, CXCL2, SNAP25, RPP38, NUDT9, BACE2, ADRB2, PPARG, MLLT11, ABCC5, PRKCQ, CCDC92, RPL39L, CARMIL1,
NR1H2, DNAJB2, P4HTM, KLHL21, CASP2, TIAM1, HDGFL3, DGKQ, ZBTB25, TREM1, XPNPEP1, E2F2, CAPN5, SQOR, PFKL, PWP2, PCDHB11, KIAA0513, MAP7, LAGE3, TLR4, FN3K, QPCTL, CXCR4, CAPN1,
TRANK1, LOXL1, S1PR5, ADAM10, VAV3, SLC25A14, EPHB2, FSCN2, SLC25A13, NPY4R2, PNLIPRP2, TMEM223, IL12A, APOL5, STIMATE, KCNK1, CYTH1, B3GALT5, AGL, VGLL4, EDEM1, TRAPPC10, EPN2, CER1, RAB11FIP2,
PEX11A, ETV1, PRKCE, LRRC3, BMPR1B, RRS1, GRIN2D, KCNC1, POU3F3, ATXN7L1, FOXH1, EDN2, TAF12, KCNK12, MTM1, CCDC134, HIVEP2, FOXD3, ZNF589, WRNIP1, CCDC82, MAPK7, NPHP1, SYN1, CCL1,
GNG13, SLC66A3, FOXD2, BEGAIN, ADAT1, SERINC5, NME8, NAP1L2, COQ8B, OR7A10, KCNJ9, PPFIA2, HOXB8, PHEX, KCNK13, COL11A1, TRIM6-TRIM34, NKX2-8, HCN2, SSBP2, EPHA3, OR5I1, PDE9A, WNT7B, AGBL2,
IL1A, PHF24, TEF, CCL2, ADAM2, DDX10, DGKG, POLE2, MMP2, ANKRD40CL, GPC1, JRKL, SNCB, MRLN, PKNOX1, APOBEC2, LCOR, ASCL2, CASR, BRWD1, TEX28, DNMBP, PRAMEF13, CHEK2, SSTR1,
SHBG, MTNR1B, GPR173, PID1, GUCY2C, MYO1A, ADRA1D, DLX6, MLH3, LOC128966622, CTBP2, KCND1, SCN8A, CBX2, CASS4, ZBTB48, PCDHGA11, MPIG6B, KCNJ10, GP6, EFNA2, GSTZ1, TPGS1, ZNF26, OMP,
B9D1, OCRL, RCVRN, NEURL1, GATA3, CLDN14, TREH, OR10H2, PYGM, ANP32D, SPIB, PARD6B, CABP1, GPR17, IL5RA, SH3TC2, SOX21, JPH3, PF4V1, ATP2A3, FAM53B, HAND2, REPS2, DYNC1I1, AP4M1,
KCNV2, CACNA1B, SPAG7, PRKN, TAS2R3, SLC6A7, AGAP2, MYH7, CAMK2A, HKDC1, UCN, GALR2, PTPRR, LFNG, MEF2B, NFKBIE, ASIC2, GRIK4, ADGRB1, SOX1, KIF5C, ENTREP2, ADGRE5, BMP8B, CDH20,
PSORS1C1, DRD4, GPR37L1, GNAT2, PARP16, RSU1, KCNH4, ZNF75D, PGP, BARX1, PPIAL4H, AANAT, KIF5A, ZNF227, P2RX4, HS3ST3A1, KIAA1549L, TMEM8B, CNKSR2, MYL2, PTPRN2, OR3A1, P4HA2, PDZRN3, SYNGR4,
INPP4A, SYNJ1, OCM2, HS3ST3B1, PPP1R37, XYLT2, RXYLT1, ZNF423, TUBAL3, NMBR, CRYBA1, HEPH, BSN, ZIC4, CTRL, IFNW1, CD83, DMTF1, CELA2B, ANXA13, CDY1, RSBN1, ZNF442, PDE11A, PDYN,
ATP8B3, OR2F2, CXCL3, NCR1, NPBWR2, TDRKH, OR2H1, GPR50, SPIN2A, PTCH1, WDR4, HCN4, CEP97, LIN28A, LILRA5, ABHD4, KIF24, PCDHB1, WNT2B, GPR25, ABHD3, FZD8, ANKRD2, SPATA31A3, SPINT2,
CASP10, TSSK1B, TRHR, SEMA7A, TRABD, RPS6KA6, FRAS1, PRDM8, DLGAP1, ALX4, CBX7, LMTK1, SNN, APBA1, AIG1, TRPC7, RXFP3, LIM2, ABHD6, PEDS1, DYRK3, FOXB1, SH3BP1, FOXE3, MAST2,
LHX5, MYLK3, PSD3, DOT1L, CRHR2, TLE3, RGS7, ZNF365, BBS7, UTF1, FBXO41, MRM1, IHH, USH1C, SLC37A1, PIAS2, PRKCG, ARHGAP4, DNASE1, HAVCR1, UGT8, GUCA1B, OR7A17, OR2W1, IKBKB,
HHLA2, CCDC70, TTC21B, CREBZF, GPR68, PAX4, CABP5, MAGEB4, CSPG4, GPR6, OBSCN, P2RY4, PAX1, ASIC3, TRPC5, KCNQ3, LOC100652777, LOC102723996, UCP1, TLR3, PDE7B, IKZF1, AMHR2, CHRND, LRRC19,
ENPP4, PRSS58, NTRK1, PRH1-TAS2R14, ASB1, BAG4, BTBD8, PELI1, LEFTY1, MTA2, MTNR1A, SLC12A5, CACNA1E, TPSG1, ATP2B3, DIRAS2, WDR45B, VAMP1, KCNJ4, AQP8, BMP8A, CASQ1, KRT12, SCN5A, LBX1,
HLCS, PARP12, GRID2, HNF4G, EDN1, DRP2, KCTD11, GLRA3, NTN3, MYL3, CAMK1G, CCDC57, SCN2A, GPR75, TNNI1, NTN1, MAPKAPK5, GATD3, OR2J3, KCNQ4, TOPORS, CHRNE, KCNE1, MYH2, TRDN,
TRMT9B, UGT2B17, POM121L2, DCAF4, RIMS1, MDM4, ACE2, IL26, PHLPP1, NFATC1, TOB2, ZSCAN16, ZBTB33, PAPOLB, BMP3, MCHR1, KLHL41, SRY, SBF1, GUCA2B, CD72, SCRT1, LSM14B, TPM3, ZNF385D,
MC3R, DOK3, SHH, EMX1, PCDH11X, GALNT8, ZNF132, CAPN10, SPICE1, CACNG2, GAL3ST1, EDRF1, NDST3, CAMK4, TRIM5, ADAM19, FOXL1, KCNA2, CCDC85C, SLC24A4, RALGPS1, ZBTB6, RAD54B, MAGEB1, PPP4R4,
PITPNM3, MSH4, MEP1A, MEX3C, CTNNA3, BMP15, SLC52A1, RAG2, HDAC4, COX6A2, FEM1C, PPP1R13B, ARL14, EXOSC4, CAMTA2, RFX1, KISS1, ZBTB3, KCNH1, KCNJ3, CALY, H2AP, TRIM66, NCDN, ADRA1B,
MTMR7, SLC17A7, IL17F, CLCN2, NEU3, HSD17B2, CABYR, GHSR, ZFY, CA3, TOM1L2, RAB40A, ZNF592, ADRB3, SGCG, SOX30, OLAH, ADAM18, PRLH, ZNF124, GAD2, PRKAR1B, FOXE1, SPIN2B, THBS4,
CEP104, COLEC10, RIN3, GABRB1, RAB40C, DENND2D, LCT, GAD1, PRDM1, RSPH14, PKNOX2, GABRA1, WRAP73, CRYGA, OR10C1, OR1D4, UTRN, PLAA, CPA1, SPATA17, ELAC2, ZNF654, RBFOX1, PPEF2, REM1,
KRT36, SLC30A4, NR5A2, OVOL1, GRM1, MYBPC2, SPINT4, IAPP, PRDM9, TBCEL, ANKFY1, KLHL12, IQSEC2, GPATCH8, ADAMTS20, GPR135, DEFB126, MAGEB3, LGALS13, OR1A2, RAD51B, VSIG10, BICDL1, RAD21L1, FAM149B1,
NIPSNAP3B, NKX3-2, SCN4A, MC5R, OR10H3, H2BC9, LONRF3, TRIM31, SGPP1, CSRP3, CLINT1, OXT, CCDC40, PHAF1, LMO7, RPL3L, ANKRD37, CHRNB4, IFT70A, PNMA8A, GRM5, PLEKHH3, IRGC, GUCY2F, OR7C1,
RRAGB, GNRH1, GMIP, SERPINI2, MMP17, PBOV1, RUNX1, TAF1A, ZCWPW1, RAVER2, HMHB1, AGRP, C5AR2, KREMEN2, AGTR2, KRT20, TAS2R13, CRADD, INF2, ZNF780B, ASTE1, SH2D3C, SIGLEC9, PRDM11, GP5,
CELA2A, RNF38, FGF3, HOXB9, ZNF682, GAS7, ADTRP, RHOBTB2, EXTL1, EHMT1, DGKI, DEPDC5, TNIP1, IDUA, PYY, CNGA1, PDK4, JPH2, NTRK2, DLX5, TCERG1, BTNL8, TCEANC2, MMP3, MOGAT3,
AFF3, FGF20, RFPL1, QTRT2, LNPEP, GLRA1, GNAT3, RNASE12, CELA3A, KLRF1, GNA14, PTTG2, MNMIP1, CENPS-CORT, GET1, TEC, BLK, DRD5, NEUROG3, KCNA1, JMJD7, STK10, GPER1, COLQ, OR2B6,
NHLRC1, MUC1, RNF25, KRT35, TRIM52, SSX5, NFE2L2, SOX17, TOP3B, IFNA8, MMP27, EDDM3B, IRF5, CDH9, KCNJ1, GJA3, LILRB1, CCL15, ADPRH, SPATA6L, NLRP3, RPA4, GUCA1ANB-GUCA1A, NKX2-5, ZNF221,
FAM149A, MUC13, P2RX7, SMIM5, RHEX, HOXD3, SYT1, PTPRT, THAP9, BCAN, CDK5R1, GPR63, SLC9A3, GCG, ANKS1B, MIMS2, DENND4B, HIC1, DDX4, ABHD8, ACSM3, BCL2L10, DNAJB5, NOL3, TRPA1,
PAX7, PAX9, ZNF235, VPS26C, LMF2, TNP2, PPP1R3A, GCHFR, ESRP1, GAST, ATRNL1, ELOA2, HOXD12, ERBB4, PLEKHA2, USH2A, WNT3, GPRC5D, ZXDA, FAM76A, TTLL3, COQ8A, CDX4, GPC5, CDH17,
MADCAM1, GABRR1, CFAP43, DCHS2, GSC2, NRG2, ARHGAP6, PRR5L, FBXW10B, ZNF157, AFF4, TNN, KIF26B, FETUB, GABPA, OR1E2, ZNF471, OVOL3, LYN, CACNG1, BRDT, BCL2L14, GPRASP1, PNLIP, FBXO24,
INTS15, SP4, MYOZ2, FSHR, COL6A2, LIPC, DNMT3L, LOC124900193, AGTR1, SYNE1, ZNF142, MLNR, RNF146, VPS50, ZFYVE21, RBMXL2, TMEM243, TRPM6, THG1L, RYR2, MC2R, CNTN1, FAM124B, TMEM143, KNL1,
TCEAL1, ARHGAP28, SAXO6, SLC49A3, CEP41, ASB4, CASKIN2, CA9, LUZP2, SLC12A1, SHANK1, HPCAL4, PRAMEF26, PPARGC1B, NUP50, CNIH3, ACOXL, PDE6A, PCDHA2, SOX14, SLC5A3, HES2, F2RL2, MSH6, ARHGEF9,
OR1E1, CSTF1, EHD3, GPATCH2L, AGPAT4, OAZ3, CAPN11, ETV3, IL24, TACR3, ZIM2, TP73, VIPR2, AJAP1, ADORA2A, PRMT7, TACC1, TEX12, MANEA, ATP1A3, CCDC144A, OSTF1, CPA2, B4GALT4, MCF2,
OPCML, CCNF, POU3F4, CALML4, LRP1B, SPOCK3, PCDHGA9, CHRNA6, TRPC3, MROH9, PCNT, PARP1, CYFIP2, MYF6, CDK9, FCAR, TAC3, ZNF552, GLRA2, OPRM1, ZNF165, CRX, TSPAN13, HERC3, MAGEC3,
KLRC1, SH2B2, PARP11, ARHGDIG, SOCS2, INSL5, BPY2B, SLC13A2, ZNF234, TUBB4A, PDE6B, CTRB1, KMT2D, ATP1B4, IL36R, HS6ST1, CHST5, CFAP68, RFPL2, PDGFA, TULP1, ATXN3L, PADI4, SYTL3, MYH1,
LMX1B, PPIL6, FKRP, SPO11, TMLHE, KIR2DL4, CBARP, UTY, DRD3, ADM2, PCDHGC3, CACNG3, GPR21, MAGIX, FOXC2, AIPL1, SCAND1, TAS2R7, NSD3, SLC22A1, DCUN1D4, NTNG2, ENO3, RGL4, PREPL,
WDR55, CBL, AK5, ULBP2, ADD3, GRIK3, MTMR10, PRRG3, PDE6H, SYNPO2L, CCKAR, ZNF549, KCNG2, FRRS1L, TAS2R4, MINAR1, OR3A3, TPD52L1, CNGB1, ANKRD34C, SIGLEC5, MGAM2, SLC9A5, CNTNAP3B, TAS2R8,
TIGD6, SCN11A, OSBPL7, MMP11, GML, COL18A1, CHRM5, CEP70, SPMAP2, MED7, PCDHB8, ETS2, LILRB2, RGS11, L1TD1, FOXL2, CAPN9, COL4A3, MFAP3L, INO80B, RXRG, KCNV1, BEST2, PRMT8, MROH7,
CNTN5, ADAM30, FGF14, DHDDS, OSGEPL1, FOSL2, AIRE, TLL2, EHBP1L1, DOC2A, KLHL1, SIRT4, TM4SF5, H4C7, GABRB3, KRTAP5-3, PLEKHJ1, KSR1, NSUN7, ZNF81, ZNF225, FAM135A, SLC7A4, HECTD4, CKM

Decreased expression (1000):
PECR, NT5DC2, HMGCS1, HSD17B11, GOLT1B, RPIA, CNDP2, HACD3, GTPBP8, TIMM9, PPP2R3C, SNX6, FABP5, CCNB1, SLC5A6, DNM1L, PUF60, ACOT9, POLR2I, VAT1, PRKCD, GDF15, COG2, COG7, LAP3,
IARS2, BLMH, ABL1, TRIB3, TSPAN4, PTPRK, TES, TMEM109, SPCS1, YME1L1, HMG20B, DHRS7, PSMB8, ARID5B, SUV39H1, MCM3, TNFRSF21, GNA11, CHMP4B, PCNA, HSD17B10, COPZ1, TRIAP1, LYPLA1, CDK5RAP1,
TMEM147, MYDGF, EIF3I, ABCF3, NR2F6, KDM3A, ELOVL6, GNAS, SPATS2, TOMM34, ESD, TLCD3A, THAP11, BDH1, PLIN3, NIPSNAP1, MSMO1, APOE, C1QA, PRDX4, PKIG, IPO13, TMED10, CCT4, TBC1D4,
RGS2, AP5M1, LRP5, UTP20, TUFM, PIH1D1, CD58, ASCC3, DYNLT3, PPP1R14B, RPP30, BCL7C, GFUS, UBE2C, POMP, SLC35F2, TCFL5, ITFG1, TLE1, RABEPK, METTL9, VKORC1, ATP7B, NDUFS2, RPL26L1,
KANSL1, ACTA2, DPH2, TOMM6, GTF2A2, FXYD5, PRCP, TMEM258, NME2, CMPK1, C1QB, YARS2, SLC61A1, MTIF2, SCAP, PSMA3, TARBP1, NME1, NUDT15, C5, ADIPOR1, HSPE1, RPS27L, SQLE, ATP6V1D,
EIF6, SERPINF1, ETFA, ZNF706, NISCH, COMMD1, RNPEP, TATDN2, TSKU, CRLF1, EPRS1, TOR1AIP1, SLIRP, NUP37, SUPV3L1, GABPB1, MED4, PCBP4, MCOLN1, CDC25B, AURKB, NME6, B4GALT3, CTSA, HS2ST1,
ALDH9A1, NR2F1, STK25, INPP1, FIS1, ENTREP3, GABRE, TM9SF4, PPA1, DDB1, PLCB3, TTC27, EIF3CL, SOAT1, GOLGA8F, PWP1, NR3C1, CRK, CCT3, RHEB, RAB5IF, GPN1, MMADHC, TBC1D8, NQO2,
KDELR1, KAT5, TMED1, NCOA6, TRIP10, MRTO4, PSMA6, ALG5, RNF187, GET3, ITGB2, SLC4A1, IFRD2, CTSC, LSM5, FGL1, H2AC25, HYAL2, MCM6, MED24, DERA, MTUS1, TM9SF3, KRT1, MRPS31,
TARS1, NPDC1, LBR, OSBPL9, LHFPL6, PCGF1, HADHA, B4GALT2, PPT2, FGG, TMEM204, COX6B1, TPX2, APOC1, MCRS1, RPS15A, CIRBP, FKBP14, SLC4A1AP, IGFLR1, TOMM20, MED28, PLAC8, TNFAIP3, SAE1,
SLC35A1, SHMT2, IDH1, TMA7, RTRAF, HBD, KRT7, CD2AP, GNL3, SAMHD1, CYB5A, TRIB1, PTCD3, STOM, FBXO7, EXOSC8, ZNF146, SEC13, CETN3, ADGRA2, MRPS22, SLC4A2, PSMF1, LONP1, IDI1,
SH3GLB1, ZDHHC6, IP6K1, PSMD14, NUP155, ZSCAN5A, KIAA0586, LPGAT1, LYRM4, TRAM1, CDC34, MCUB, PSMC6, NGRN, DDOST, TARBP2, MRPL24, CP, P2RY10, CALML5, EIPR1, SS18L2, RWDD1, ESF1, TNFRSF1A,
TEAD3, EIF5, RARS1, EMC3, NOL8, HNRNPC, WDR18, POLR3E, TRMT112, NIP7, TMEM50A, DSG2, PRPF31, QARS1, MRPL46, TUBA3C, SNRPB2, TTK, ITGB1BP1, NOP10, IST1, SH3BP4, TMEM87A, NCOA4, LYPLA1-TCEA1,
MCFD2, YBX3, TBCB, ZMPSTE24, WDR26, UBA2, MTDH, MRPL37, CST3, WDR37, BABAM1, PSMA2, PRSS8, PON3, NVL, SH3D19, INHBB, HSBP1, CCT7, ICE1, CNIH1, ATOX1, NEDD8, SLC31A1, FSTL1,
C2CD2, UQCC1, SMIM29, AOX1, MPZL1, MYLK, ESYT1, PLS3, CRTC3, RBM6, ATP5MC3, EHBP1, PPP4C, AKR1A1, CCNA2, MARCHF8, SCFD1, RPN1, MTFR1, MVP, RPS6KA3, MRPL15, ACY1, RPS10, MMP7,
ARHGEF17, SUOX, SOX9, ITIH5, IDE, CSRP2, GGH, KRT23, SEM1, FLG, MAGI1, PHB1, GAMT, ARL6IP1, DNAJB1, GTF2H5, ZZZ3, NXT2, RARRES1, WDR12, RFC2, SLC52A2, ANXA8L1, RPS4X, SCML1,
PCLAF, RHOBTB1, RPS6KC1, ZW10, SEC61G, CCDC59, RBM3, GTF2F1, RBCK1, PIPOX, UQCRH, OGFOD1, GTF3C1, AHCY, PPT1, PSMB7, SNRPB, PGLS, SMURF2, PNPLA3, AURKA, RPS18, RRM1, ZNF410, UCHL3,
GAPVD1, GNPAT, RPLP0, RPS3A, ASCC2, NDUFV2, ACOX2, CAPZA1, APH1A, RECQL, UTP18, CKS1B, CIAPIN1, NNAT, CDC42EP1, NDUFS4, GGPS1, SH3GL1, PHB2, ACTR10, MGP, GRWD1, EMC7, TESC, ISOC2,
CHEK1, HSPBP1, YWHAB, CES2, MACROD1, ERBB2, CCDC6, RPL32, GHITM, CHI3L2, ADAM9, DDX1, GZMK, SINHCAF, PELO, HLA-E, RPL41, MRPS35, RTCA, ADGRF5, FAT1, ACSL3, SEC23B, TPRA1, CYP51A1,
CHMP1A, SPON2, DHCR24, RPLP1, LPAR6, VSIG4, NACC2, RAB4A, ARL2, CTNNBL1, BRIX1, LRPPRC, CCNB1IP1, CHCHD2, STEAP3, TRIM28, KLHDC2, ARL6IP5, NME4, ATP5F1D, CAPNS1, AZGP1, EIF3B, SUB1, RNF10,
UFC1, CENPB, KRT14, PABPC4, VPS4B, IFT52, SDAD1, PTBP1, UBL5, NDUFA1, IL32, CLN3, RPL23A, MS4A4A, TUBA1A, NUPR1, NOL11, POGLUT1, MCM10, RPS19, MOSPD3, FZD4, RND3, XPO6, DCAF16,
ATP5F1C, TRAP1, MS4A6A, TUBA1B, TFRC, CD3D, DEFB1, TTC4, RPL9, APOO, PPM1G, NDE1, FBXO9, RPS12, PROS1, RPS6KB1, NFS1, ATG9A, TNFSF9, SLC1A5, F2R, GOLGA8A, RUSC1, IDH3B, MAPRE1,
UQCRC2, EEF1A1, PSENEN, PABPC3, FAM193B, MTHFD1, RBM15B, IMPDH2, ZNF268, CHSY1, USP9X, MRPS27, RGS19, RSL1D1, ESPL1, MINPP1, RPN2, ACVR2A, ASXL1, ACP2, NPM3, RPL12, PLIN2, PNPO, RGS1,
CEBPA, CKAP2, SERPINE1, NAGPA, JADE1, SIX1, PSMA4, KIF2C, A2M, COPS5, ZNF426, SKIC8, SMC3, EEF1B2, IL10RB, FGA, HYOU1, PRDX5, UBC, RLIM, SEC24B, RPL21, DECR1, BECN1, PA2G4,
SMG8, GCLM, PTGDS, GTF2IRD1, S100A11, TAF11, MRPL11, SMYD2, KCTD5, MAP3K4, NDUFS1, THSD1, TFB2M, NAA16, PSMC1, CUL1, COX6C, CXCL13, USP4, SKP1, UBE2M, SNRPE, TTC38, CARM1, CSTF3,
MCM4, ADI1, SSR1, DFFA, RPS24, PMCH, STIP1, RBM42, HLTF, HSPA4L, CYP20A1, RAB11A, TGFB3, ECHDC3, RNF220, CRAT, PSMD3, CTSL, FMO3, EIF4EBP1, MRPL3, ALAS2, E2F6, ZNF133, TRIP4,
PPP1R8, MTHFD2, KDM1A, BZW1, LOC124908558, GREM2, INTS8, MRPL48, DEGS1, MDH1, FASTK, PHF10, TMEM33, MXI1, ROBO1, DRAM1, POLR2G, H1-0, GTF3A, KRT10, PSMB2, NECAP2, PRC1, ERI2, ZNF629,
AP2S1, SNRPC, MYL9, SLC25A6, STAU1, SIGIRR, RCC1L, MRPS10, UQCRQ, DHRS3, FCHSD2, MICAL1, GUK1, SLC25A1, ZFHX4, SRPX, RPS23, RPS29, DHCR7, DAG1, ATP6V0E2, WDR82, IBTK, FAM114A1, EIF2S1,
ZFAND1, RPL7A, ZNF430, RPS17, RPS6KA4, YIPF3, VCAM1, SNRPF, RNF103-CHMP3, PDCD11, NIBAN1, BLVRA, EIF2S3, KPNA3, PRPF6, MAIP1, HSPA9, MMP24-AS1-EDEM2, PTGES, GSDME, ELMO2, SLC38A2, GSTM2, NOP14, ATP5PB,
KIF23, PDLIM2, SEC16A, LAMTOR2, DCAF6, PFDN2, CCL20, ZNF652, BHMT2, RNF19A, SRPRB, TIMM13, MOGAT1, CCL14, DENND10, SHCBP1, MT2A, KRT2, TRIM13, TFCP2, SNRPG, METTL25B, HOXA10-HOXA9, ARHGEF3, TBC1D10B,
HP1BP3, MKKS, IER5, ATP6V0C, TRIP6, HPD, COX7B, PYROXD1, DCN, TSPAN14, CDIPT, WASHC5, BPNT1, KIF14, PARK7, CDPF1, MYG1, PSMB5, IFNAR1, TSC1, RACGAP1, NOLC1, RFC4, SLCO2A1, RTL8C,
RTCB, SOX11, SLC6A15, CCP110, SOX12, APOH, NDUFB3, XPOT, TNFAIP8, SF3B1, RAB5B, TUBA3E, SRSF9, YOD1, CD151, ODAM, DHX40, USP1, CHPT1, PKP3, AGFG1, MRPS15, RTN2, LAMTOR5, PFDN1,
ARHGAP17, AAAS, CLDN5, FRMD4B, ATP5F1B, MRPL4, TEX264, MNDA, ERAL1, PEBP1, MORC4, DHX9, ATRAID, NARS1, COMMD3-BMI1, ZFR, RPL27, DBNDD2, TUBA1C, CLPP, APRT, PEG10, NLRP2B, RSRC1, CHUK,
OSBPL8, PBX1, SPCS3, EPHA2, RHCG, UQCR10, MKNK1, HAMP, TMCC2, TPT1, PMAIP1, RRAGC, CCNC, UQCRB, PTTG1, USP48, COX6A1, CIDEB, ARID4B, CHFR, UGP2, DYNC1I2, DENR, DDX47, ARCN1,
AMIGO2, CAVIN1, CRBN, PABPC1, FSCN1, NDUFA9, CTNND1, HSPB8, LAMA2, MRPL33, POGLUT2, DDX39B, KRT18, CDS2, CD55, TASOR, SSR2, KIF11, PTPRA, PEPD, COQ9, PEX19, CXXC4, SACM1L, NDUFAF4,
HPCAL1, TMX1, VPS26A, TRAFD1, ISG20L2, RPL30, FASTKD3, ERGIC2, LARP4, DLST, ENY2, DNAJC13, SERPING1, SETD5, TMEM123, NAE1, RPL39, IPO4, MSRB1, HSD17B12, FBRS, USP33, MTX1, SLC66A2, SPTSSA,
EIF2B5, TBX2, DDX19A, GNG10, CCDC102B, THNSL2, RPS9, XPO4, SERPINB4, ZNF274, SRP14, TMEM135, ARF3, ISCU, USP15, CTSH, GRN, RMDN3, CYB5R3, PTMS, KARS1, TUBB2A, TMEM184C, PRPS2, CEP170B,
TUBD1, RPS7, RTN3, ANXA7, TSNAX, MLF2, ABCE1, EXT1, HSPD1, SMARCD2, FTL, PDHA1, TMEM131, CD320, CXCL12, COPG1, NDUFB11, UAP1, THOC7, PALM2AKAP2, AKAP12, UBAC1, MARCHF5, RPL35, ETV4,
MAGT1, AUP1, IFITM2, COIL, KCTD15, EIF2B3, SMPDL3A, PARP3, ADGRA3, PCTP, ORAI3, ECT2, ATMIN, OTUD3, HEATR6, TBK1, TRPV2, HMGB1, UBE2NL, RAB33A, KANSL2, HCLS1, EIF2D, TSPAN6, IARS1,
DHX32, ZFP30, DSE, HADHB, UBFD1, CYP2A13, IRAK1, HINT1, EPS8, NDRG3, LZTS3, DHX30, VPS51, CNN3, OIP5, CAP1, BNIP3L, ADNP2, CXCL9, HRAS, RBMX, SCAF11, KRT8, VDAC2, SRPRA,
GCNT3, PTP4A2, CPB2, EIF1, FOSL1, ECSIT, ZNF721, UTP25, MREG, BPIFA1, GEMIN2, MOSPD1, NIT1, NOP56, TIMCC, VIM, ANGPTL8, INTS7, TTI1, RHOG, RPL14, GLUL, TRPC4AP, RPL13A, TMEM43
